Organism: Mus musculus
Source: Enrichr library RummaGEO DrugPerturbations 2025
Set type: genes differentially expressed after treatment with a drug or compound
Resource: https://rummageo.com/

Up-regulated or higher (783):
Kdm7a Pcp4l1 Rnf38 Zfp217 Cnn3 Pag1 Oaf Ptgr1 Frzb Adcy7 Dusp5 Cep85l Nod1 Kif1c Trafd1 Gas7 Clcn3 Gfi1 Tifa Ifnar1 Zfp513 Pi16 Atp2b4 Lpl Asah2
Lyn Slc15a3 Erp29 Tram2 Edem3 Zfp467 Ulbp1 Secisbp2l Rc3h2 Rcbtb1 Slc11a1 Maf Idh1 P4ha2 Slc45a4 Ptpn6 Ckb Dapk2 Hopx Serinc3 Snx30 Fam168b Abcc3 Milr1 Nlrx1
Sv2a Arid5a Qsox1 Sell Plcl1 Ly9 Jup Ptgfrn Rbpms Man1a Usp44 Dok4 Gapt Tspan14 Hmgn1 Sap30 Zeb2 Bmx Dok3 Nrip1 Sltm Dynlt5 Rps6ka3 Itgb5 Plau
Cdkn1c Eeig2 Dyrk3 Prune2 Bspry Ccdc80 Myl6b Ptger4 Arhgap4 Zbtb7b Slc27a1 Itga5 Lhx6 Sh2b2 Calr Zc4h2 Ccng1 Rab23 Hacd4 Rasgrp3 Atosb Lrrc25 Psd3 Fut4 Nfil3
Dtnbp1 Fkbp14 Abl1 B4galt6 Cxcr3 Casp7 Plin2 Lrrc8c Cfp Hp Ikbke HLA-DOA Gsr Acox3 Azin2 Fut8 Rnf10 Pik3c2g Zscan21 Neurl3 Sh2b3 Itgam Atp10a Ctsd Tnfaip8l2
Itgb2 Frs2 Sergef Trib1 Pde9a Wsb2 Agpat3 Clec12a Mllt11 Fam110c Fam178b Cd74 Epn1 Cdr2l Pgam1 Ttbk2 Virma Pld4 Chst1 Irak2 Trp53i11 Cd200r1 Gdi1 Neto2 Dhrs1
Slc44a1 Atrnl1 Mip Mvp Gcnt1 Egln1 Cd80 Rara Ak3 Slc52a3 C5ar1 Xpc Atp7b Ext1 Pcyt1b Sh3bp5 Irf7 Sim2 Slc37a3 Tsc22d1 Sesn3 Itpripl1 Pram1 Add3 Eps8
Cobll1 Dock10 Wars1 S100a10 Cd81 Ctsb Fbxw4 Tulp3 Stau1 Msn Adam9 Rnase4 Rsu1 Snx18 Bmp2k Arhgap17 Camsap2 Inpp4a Slc2a6 Tlr1 Septin9 Adipor2 Evi5 Irf2 Aim2
Stn1 Clec1b Muc20 Gfi1b Usp22 Lamp1 Vim Tgfbi Dnajb5 Sgpl1 Tnfsf9 Pdlim5 Chl1 App Wls Tmem176b Plekho2 Glipr1 TP53BP2 Nxpe3 Tulp4 Nhsl1 Creg1 Cradd B3gnt7
Stim2 S100a4 Ctdp1 Card11 KIAA1614 Mef2d Rhbdf2 Sowahc Slc35b4 B4galt5 Basp1 Enpp4 Susd6 Mras Srr Arhgap24 Myo6 Tpm4 Cd52 Edem1 Prkx Sgms1 Vezt Cops3 Tpd52
Armcx2 Cd28 Ptms Arhgef3 Mansc1 Lrrc8b FCGR1A Tagln2 AU040320 Etv3 Panx1 Rgs3 Nxpe2 Gramd1b Fcgrt Qpct Ncoa3 Sel1l Camk2d Tlr5 Arhgap12 Acp5 Dnajc10 Scpep1 Dglucy
Syt11 Fam234a Pdk3 Dnajc14 Irf8 Ddx4 Tlr9 Zfp57 Casp8 Stom Aagab Ccn3 Folr1 Ctnna2 Tlr8 Il6st Pls3 Tmsb10 Txndc16 Rbfox2 Tab2 Pdia4 Tpst1 Ezr Pde7a
Ppp6r1 Ncf1 Tmem273 Pou6f1 Tagap Derl1 Ly6e Themis2 Itga6 B4galt1 Hivep3 Anpep Fgd2 Lgals1 Prkd3 Shtn1 Rbm47 Unc93b1 Txnrd1 IFI27L2 Lgals3bp Col19a1 Irf1 Igsf8 Ank
Irf9 Ipcef1 Hcls1 Selp Ece1 Rasl11a Col1a1 Bcl3 Cd44 Ppp2cb Smad3 Gramd2b Mlkl Ap2a2 Degs1 S100a6 Pde11a Sntb1 Treml2 Cdkn2c Ctnna1 Sec24d Nrp1 Trpc4ap Cdkn1a
Tyrobp Atp6v1c1 Tnks2 Ifngr2 Bcl2l11 Cyp26a1 Hpse Mob3b Cd300lf Abhd6 Nherf1 Npc2 Slc40a1 Tnfsf11 Id3 Cnp Gab2 Serpini1 Lrrc49 Atp13a2 Prr5 Kat2b Stx11 Cxcl16 Igf2bp1
Ctsa Rpgrip1 Elf1 Myo1f Palm Icam1 Gm2a Tmem109 Prcp Rala Afap1l1 Crem Camkk1 Ostf1 Coro7 Fam20a Dtx3l Usp25 Lactb Rps6ka2 Pdcd4 Plppr3 Tespa1 Rab7b Mtus1
Bltp3b Adgre5 Tcf12 Tuba1a Erg Btn2a2 Cd93 Gnptab Fxyd7 Hexa Ablim1 Dock7 Ehd1 Ifngr1 Ccdc180 Plcl2 Fyb1 Ctss Pbx3 Nucb1 Card19 Dmkn Arhgef11 Clec5a Asph
Lynx1 Pear1 Etv6 Acss2 Pcdha6 Lrp12 Flywch1 Sh3glb1 Rai14 Diaph2 Tmem108 Atp6ap1 Tnfsf10 Lpcat2 Il13ra1 Fbxo28 Atp6v1b2 Nagk Abcd1 Psme2 Il10ra Zfp36l1 Ccr2 Fgd6 Mfge8
Chn2 Akna Tnfsf14 Macroh2a1 Lpxn Smap2 Shisa5 Calcrl Cttnbp2nl Galnt9 Tmod3 Pea15a Csrnp1 Glipr2 Mmp12 Adrb2 Tmem185a Ckap4 Por P2rx1 Ptk2 Plaur Itga1 Vcan Nkain1
Fam89b Tifab Cp Cd180 Plekho1 Prdx4 Gpat3 Vps26c Adam17 Capn2 Csad Spata6 Ctsc Trpv2 Rnf24 Pparg Lrrk2 Itm2c Susd5 Tubb6 Trim14 L3mbtl3 Bin1 Chdh Prrg4
Vdr Tnni1 Prxl2c Parp3 Sorcs2 Clec7a Arhgef12 Dse Gns Itsn1 Gpr137b Mtmr3 Ift122 Acvr2a Dhrs3 Gsap Rgs8 Ugdh Olfm1 Ripor2 Chst15 B2m Cmtm3 Abi3 Cyth4
Napsa Vsir Tor1aip1 Creb3 Apobr Phyh Rubcnl Rps6ka4 Slc18a1 Sbno2 Mdm2 Ahcyl2 Lbp Cd34 Spink2 Aplp2 Diablo Tecpr1 Mmp9 Trim26 Tmcc3 Depdc1b Ptprj Ift57 Septin10
Itgb7 Esyt1 Adgre1 Tnfaip1 Fcer1g Cacna2d2 Tlr7 Prr13 Sulf2 Frrs1 Rasa4 Golm1 Dgki Il10rb Zfyve1 Abcg2 Ctsz Acy3 Pim2 Zmat3 Mapkapk2 Lipa Pim1 Fmnl1 Tnfsf13b
Abhd4 Nfe2l2 Ermp1 St6gal1 Fam20c Igfbp6 Dtx4 Map3k3 Tmem154 Havcr2 Slc8a1 Serpinf1 Sdc1 Cisd1 Litaf Pstpip1 Cd300lb Tmem268 Tmem156 Zfp385a Uck2 Nck2 Ndst1 Rnasel Cpq
Psap Aldh3b1 Psmb10 Mkrn1 Pigt Atp6v0a1 Galnt6 Klhl5 Reep3 Aifm2 Pla2g4a APOBEC3H Hdc Slc38a7 Sema4c Il6ra Nkx3-1 Fam168a Hrh2 Tm7sf3 Plxnc1 Evl Gng10 Anxa6 Mef2a
Rin2 Usp12 E2f2 Serpine2 Ralgds Dgat1 Parp9 Gda Xdh Aldh1b1 Capg Acot11 Prdx1 Stat3 Cdc42bpb Ube2l6 Selplg Slc44a2 P2rx7 Ston2 Pld2 Enpp5 Cd276 Anxa1 Pbxip1
Erap1 Rab37 St3gal2 Sting1 Bmf Slc2a1 Scn2b Amot Tbxas1 Niban1 Lratd2 Rarb Dab2 Arnt2 Emilin2 Akap3 Ncoa7 Cd82 Prkcd Osgin1 Kctd12 Thsd1 B3gnt3 Grk5 Sema4d
Lpar6 Cd9 Klf2 Tcf19 Ccdc97 Mgat4a Dio2 G6pdx FTL Cd38 Ap5s1 Entpd1 Ano10 Pou2f2 Rchy1 Ptgs1 Ggt1 Lsp1 Eeig1 Pacc1 Specc1 Hgf Hlcs Tnfrsf13b Ednrb
Skic3 P2rx4 Ndufa8 Myadm Otos Mindy1 Cln8 Ppard Cracr2a Ppp2r5a Reps1 Atp6v1g1 Hip1 Kif19a Fam117a Cdkn2d Slc12a6 Rnf149 Atp2a2 Csf1r Lamc1 Socs2 Mamdc2 Tgfbr2 Igf1
Evi2a Map4k4 Parp14 Mef2c Slc25a15 Cybb Fes Ocm Mbtps2 Aph1b Sla Ptafr Tcf7l2 Plekha6 Mapk7 Cast Il17ra Sash3 Ppfibp1 Maged1 Kmo Gata2 Niban2 Map4 Nek6
Gng11 Itch Tmem176a Ikzf1 Cd68 Ccl24 Ubl3 Rbm43 Btla Rap1gap2 Igfbp4 Mboat1 Rnf141 Zfp36 Ninj1 Sod1 Tbc1d4 Anxa5 Ctsl Rnf183 Itih5 Tapbp Il18 Mmp8 Meis1 Fam135b
Plxnb2 Hspbp1 Klf5 Itprid2 Irf5 Mavs Gng2

Down-regulated or lower (381):
Ehd4, Nop53, pc, Rpl39, Kit, Ybx3, Thbs1, Unc45a, Pcyt1a, Rpl19, Ppan, Upf1, LTO1, Zfp768, Galk1, Cpsf3, Elane, Sh2b1, Ndufs6, Ssr2, Wdr75, Bri3bp, Bckdha, Rnaseh2a, Mybl2,
Atp5f1a, Lta4h, Smpd4, Adss1, Rrp1, B3gnt8, Brd3, Ankrd63, Mfng, Pcsk9, Gnl1, Eif3d, Rpl17, Sgms2, Srek1, Ebna1bp2, Apeh, Prkaca, Pmf1, Flii, Eif3l, Tfap2c, Heatr3, Mogs, Tuba8,
Gatd3a, Zfyve21, Fads2, Ewsr1, Rdh11, Gbe1, Plekha7, Rpn1, Rmnd5b, Cyp51, Srsf5, Msrb1, Rpl3, Wdr74, Rplp0, Parn, Csgalnact1, Cpsf4, Rpsa, Wdr73, Hmgcr, Pnpla2, Wdr5, Atg7, Cd320,
Ddx17, Cxxc1, Lrr1, Slco3a1, Sqle, Cdc37, Rpl11, Stxbp5, Knop1, Gnptg, Gpsm2, Lonp1, Arhgap39, Map3k10, Rpl12, Dlst, Nop16, Nifk, Exosc3, Anp32a, Aprt, Ncbp1, Patz1, Ptprf, Efhd2,
Sipa1l1, Srp68, Rps25, Adgrl4, Cd37, Nol7, Taf2, Aatf, Mettl1, Exosc8, Syce2, Timm29, Angpt1, Cst7, Dmwd, Matk, Rpia, Jade1, Wdr90, Rnf187, Tm7sf2, Ets1, Nelfb, Abhd11, Nup153,
Rbm17, Tm6sf1, Mvk, Eef1b2, B4galt4, Dhcr7, Dazap1, Poglut2, Impdh2, Mphosph8, Hmgcs1, Eif3g, Fam50a, Hinfp, Rapsn, KIAA0930, Ddx56, Qrich1, Rps24, Ccdc137, Cited4, Bcl7a, Fermt3, Stard4, Eif3b,
Uba2, Bcl7c, Ptpn1, Dgkg, Dus1l, Prcc, Prmt5, Sclt1, Nsun2, Sars1, Tgm2, Trappc5, Plod1, Hspa14, Rasa2, Mpp2, Mapkapk3, Atp1b1, Rpl8, Fli1, Tprn, Sav1, Rrs1, Pcgf5, Myl10,
Sema4a, Scnn1a, Sin3a, Grhpr, Gar1, Asns, Hspa9, Gnl3, Idh2, Tgif2, Glt1d1, Pmm1, Rundc3b, Sapcd2, Rif1, Aurka, Csk, Aacs, Ptgr3, Rpa2, Polr1b, Rpl6, Mrpl54, Ddx21, Rpl4, Gnas,
Myg1, Ptges2, Myc, Kif3a, Rpl22, Myb, Abcb6, Pglyrp1, Spata24, Gid4, Wdfy1, Phf10, Polr1g, Tmem39a, Focad, Ubtf, Rpl32, Eif1ad, Spint2, Hgh1, Dkc1, Pxylp1, Entpd5, Scarb1, Rsrp1,
Higd1a, Mreg, G3bp1, Ccdc167, Qtrt1, Rps27a, Hagh, Fads1, P4hb, Hars2, Drg1, Rhof, Alyref, Rpl26, Peli2, Clns1a, Cdca8, Gpx3, Aco2, Mcm7, Cables1, Macrod1, Hsp90ab1, Rtcb, Dlat,
Cdc42ep3, Klhl21, Apmap, Tex2, Kars1, Pa2g4, Rbm10, Slc8b1, Mettl13, Lonrf1, Fancb, Dhcr24, Zmynd19, Trmt2a, Man1b1, Prodh, Serbp1, Ccdc85c, Naca, Orai2, Sigirr, Pla2g12a, Qdpr, Abcf2, Mvd,
Hip1r, Rpp14, Tkt, Ascc1, Sppl2b, Myo1e, Pdxk, Cdk10, Ilkap, Cacfd1, Sun2, Mccc2, Fam114a2, Rps17, Serpinb2, Smarcal1, Lss, Srsf9, Nup54, Marveld1, Hdgf, Ebf1, Zbtb11, Tada2b, Rpl23a,
Mettl26, Fntb, Polr3e, Riok1, S100a8, Tnfsf13, Cenpu, Prmt3, Cct5, Krr1, Cenpt, Baiap3, Ppp1r9b, Rnps1, Pmpcb, Rpl23, Rae1, Mcm6, Fdps, Rnf130, Tst, Gars1, Kdm1a, Spdl1, Abcb10,
Slc16a12, Ppp1r12b, Tma16, Nrp2, Syngr1, Tacstd2, Rnf168, Nolc1, Fbl, Rpl36a, Ssx2ip, Ruvbl1, Cpne2, Nefh, Bpifc, Prelid1, Mrps5, Pop5, Lrig1, Arhgdib, Klhl23, Arhgap19, Nsdhl, Sdad1, Rad23a,
Sephs2, Elp5, Rpl27a, Rab3gap2, Iars2, Pip4k2b, Nob1, Ell2, Bok, Ipo5, Arhgap10, Phb2, Eif4b, Fam185a, Chlsn, Alg10, Tap2, Steap3, Micos13, Cfl1, Tk1, Wdr46, Rps10, Mtarc2, Dgat2,
Dctn1, Arsb, Nek1, Ift140, Smu1

Gene list: GSE110178 4 V 6 TRANYLCYPROMINE MOUSE
Study: GSE110178
